Organism: Homo sapiens
Source: Harmonizome dataset Tahoe Therapeutics Tahoe 100M Perturbation Atlas
Set type: drug perturbation
Association: gene-drug perturbation associations by differential expression of gene following drug perturbation
Measurement: gene expression by RNA-seq

Increased expression (100):
- TSC22D2 (TSC22 domain family member 2)
- NDRG1 (N-myc downstream regulated 1)
- POTEF (POTE ankyrin domain family member F)
- VEGFA (vascular endothelial growth factor A)
- C3 (complement C3)
- G0S2 (G0/G1 switch 2)
- FOSL1 (FOS like 1, AP-1 transcription factor subunit)
- CCNL1 (cyclin L1)
- MEF2A (myocyte enhancer factor 2A)
- TXNIP (thioredoxin interacting protein)
- FTH1 (ferritin heavy chain 1)
- HMGA1 (high mobility group AT-hook 1)
- P4HA1 (prolyl 4-hydroxylase subunit alpha 1)
- MUC16 (mucin 16, cell surface associated)
- TMF1 (TATA element modulatory factor 1)
- FNDC3B (fibronectin type III domain containing 3B)
- ERO1A (endoplasmic reticulum oxidoreductase 1 alpha)
- PPDPF (pancreatic progenitor cell differentiation and proliferation factor)
- P4HB (prolyl 4-hydroxylase subunit beta)
- HLA-A (major histocompatibility complex, class I, A)
- PABPC1 (poly(A) binding protein cytoplasmic 1)
- CLDN4 (claudin 4)
- PCDH1 (protocadherin 1)
- ZFP36L1 (ZFP36 like 1 zinc finger CCCH-type)
- KMT2E (lysine methyltransferase 2E (inactive))
- ELF3 (E74 like ETS transcription factor 3)
- GOLGA4 (golgin A4)
- PDIA3 (protein disulfide isomerase family A member 3)
- RICTOR (RPTOR independent companion of MTOR complex 2)
- EZR (ezrin)
- FAM3C (FAM3 metabolism regulating signaling molecule C)
- APLP2 (amyloid beta precursor like protein 2)
- TGM2 (transglutaminase 2)
- PCBP2 (poly(rC) binding protein 2)
- KTN1 (kinectin 1)
- MBOAT2 (membrane bound glycerophospholipid O-acyltransferase 2)
- UBA6 (ubiquitin like modifier activating enzyme 6)
- SACK1A (scaffolding CK1 anchoring protein A)
- SLC2A1 (solute carrier family 2 member 1)
- FMNL2 (formin like 2)
- MYO6 (myosin VI)
- ADAM9 (ADAM metallopeptidase domain 9)
- ITCH (itchy E3 ubiquitin protein ligase)
- PGK1 (phosphoglycerate kinase 1)
- F3 (coagulation factor III, tissue factor)
- GBE1 (1,4-alpha-glucan branching enzyme 1)
- NCEH1 (neutral cholesterol ester hydrolase 1)
- PHC3 (polyhomeotic homolog 3)
- NFKBIA (NFKB inhibitor alpha)
- JUP (junction plakoglobin)
- ITGB1 (integrin subunit beta 1)
- BRD4 (bromodomain containing 4)
- ARRDC3 (arrestin domain containing 3)
- HSP90B1 (heat shock protein 90 beta family member 1)
- UGCG (UDP-glucose ceramide glucosyltransferase)
- YTHDC1 (YTH N6-methyladenosine RNA binding protein C1)
- GAPDH (glyceraldehyde-3-phosphate dehydrogenase)
- ESYT2 (extended synaptotagmin 2)
- FAM13A (family with sequence similarity 13 member A)
- FLNB (filamin B)
- ENO2 (enolase 2)
- AXL (AXL receptor tyrosine kinase)
- CDCP1 (CUB domain containing protein 1)
- USP9X (ubiquitin specific peptidase 9 X-linked)
- MACF1 (microtubule actin crosslinking factor 1)
- AKAP9 (A-kinase anchoring protein 9)
- MSN (moesin)
- INSIG2 (insulin induced gene 2)
- TINAGL1 (tubulointerstitial nephritis antigen like 1)
- SLK (STE20 like kinase)
- UBE2H (ubiquitin conjugating enzyme E2 H)
- SMAP1 (small ArfGAP 1)
- EPS8 (EGFR pathway substrate 8, signaling adaptor)
- GRB10 (growth factor receptor bound protein 10)
- ITPR3 (inositol 1,4,5-trisphosphate receptor type 3)
- NAV2 (neuron navigator 2)
- HPS3 (HPS3 biogenesis of lysosomal organelles complex 2 subunit 1)
- YEATS2 (YEATS domain containing 2)
- GAREM1 (GRB2 associated regulator of MAPK1 subtype 1)
- YAP1 (Yes1 associated transcriptional regulator)
- CD44 (CD44 molecule (IN blood group))
- PICALM (phosphatidylinositol binding clathrin assembly protein)
- ZNF292 (zinc finger protein 292)
- HUWE1 (HECT, UBA and WWE domain containing E3 ubiquitin protein ligase 1)
- PRRG1 (proline rich and Gla domain 1)
- ITGA2 (integrin subunit alpha 2)
- BCL2L1 (BCL2 like 1)
- LDHA (lactate dehydrogenase A)
- PPARD (peroxisome proliferator activated receptor delta)
- SCNN1A (sodium channel epithelial 1 subunit alpha)
- PLP2 (proteolipid protein 2)
- KMT2A (lysine methyltransferase 2A)
- LUC7L3 (LUC7 like 3 pre-mRNA splicing factor)
- FRMD6 (FERM domain containing 6)
- HDGF (heparin binding growth factor)
- LONP1 (lon peptidase 1, mitochondrial)
- ANO6 (anoctamin 6)
- HNRNPA1 (heterogeneous nuclear ribonucleoprotein A1)
- CBX3 (chromobox 3)
- RPL21 (ribosomal protein L21)

Decreased expression (100):
- TPT1 (tumor protein, translationally-controlled 1)
- PTMA (prothymosin alpha)
- AHNAK (AHNAK nucleoprotein)
- HSPA5 (heat shock protein family A (Hsp70) member 5)
- ANXA2 (annexin A2)
- LAMB3 (laminin subunit beta 3)
- TMSB10 (thymosin beta 10)
- TMSB4X (thymosin beta 4 X-linked)
- KRT17 (keratin 17)
- RPS24 (ribosomal protein S24)
- RPLP1 (ribosomal protein lateral stalk subunit P1)
- CANX (calnexin)
- RPL23 (ribosomal protein L23)
- RAD21 (RAD21 cohesin complex component)
- EMP1 (epithelial membrane protein 1)
- RPL35A (ribosomal protein L35a)
- ARL6IP1 (ARL6 interacting reticulophagy regulator 1)
- RPS21 (ribosomal protein S21)
- KDM3A (lysine demethylase 3A)
- RPL34 (ribosomal protein L34)
- HLA-C (major histocompatibility complex, class I, C)
- EFNA5 (ephrin A5)
- TM4SF1 (transmembrane 4 L six family member 1)
- HLA-B (major histocompatibility complex, class I, B)
- PARP14 (poly(ADP-ribose) polymerase family member 14)
- KRT18 (keratin 18)
- PLSCR1 (phospholipid scramblase 1)
- RPL19 (ribosomal protein L19)
- SVIL (supervillin)
- PATJ (PATJ crumbs cell polarity complex component)
- INTS6 (integrator complex subunit 6)
- RPS3 (ribosomal protein S3)
- ETV6 (ETS variant transcription factor 6)
- ACTG1 (actin gamma 1)
- HNRNPH1 (heterogeneous nuclear ribonucleoprotein H1)
- RPL12 (ribosomal protein L12)
- CALM2 (calmodulin 2)
- EIF1 (eukaryotic translation initiation factor 1)
- SMYD3 (SET and MYND domain containing 3)
- TAF1D (TATA-box binding protein associated factor, RNA polymerase I subunit D)
- ZBTB20 (zinc finger and BTB domain containing 20)
- HLA-E (major histocompatibility complex, class I, E)
- ANKRD10 (ankyrin repeat domain 10)
- OSBPL3 (oxysterol binding protein like 3)
- HDLBP (high density lipoprotein binding protein)
- RPS15 (ribosomal protein S15)
- ANKHD1 (ankyrin repeat and KH domain containing 1)
- S100A10 (S100 calcium binding protein A10)
- ZC3HAV1 (zinc finger CCCH-type containing, antiviral 1)
- USP34 (ubiquitin specific peptidase 34)
- SLC12A2 (solute carrier family 12 member 2)
- ATP1B1 (ATPase Na+/K+ transporting subunit beta 1)
- SENP5 (SUMO specific peptidase 5)
- NF1 (neurofibromin 1)
- RPS25 (ribosomal protein S25)
- GNAS (GNAS complex locus)
- CBL (Cbl proto-oncogene)
- KPNB1 (karyopherin subunit beta 1)
- YBX3 (Y-box binding protein 3)
- KRT7 (keratin 7)
- DIAPH3 (diaphanous related formin 3)
- RPL38 (ribosomal protein L38)
- RPS8 (ribosomal protein S8)
- ASAP1 (ArfGAP with SH3 domain, ankyrin repeat and PH domain 1)
- TAS2R14 (taste 2 receptor member 14)
- SLC38A1 (solute carrier family 38 member 1)
- GOLGB1 (golgin B1)
- ACTN4 (actinin alpha 4)
- H1-0 (H1.0 linker histone)
- MORF4L2 (mortality factor 4 like 2)
- RACK1 (receptor for activated C kinase 1)
- CELF1 (CUGBP Elav-like family member 1)
- SMCHD1 (structural maintenance of chromosomes flexible hinge domain containing 1)
- ERRFI1 (ERBB receptor feedback inhibitor 1)
- ITGBL1 (integrin subunit beta like 1)
- EIF4A2 (eukaryotic translation initiation factor 4A2)
- RPS20 (ribosomal protein S20)
- VCL (vinculin)
- SIPA1L1 (signal induced proliferation associated 1 like 1)
- DPYD (dihydropyrimidine dehydrogenase)
- NSD3 (nuclear receptor binding SET domain protein 3)
- DDX5 (DEAD-box helicase 5)
- TFDP2 (transcription factor Dp-2)
- RSRC1 (arginine and serine rich coiled-coil 1)
- ABL2 (ABL proto-oncogene 2, non-receptor tyrosine kinase)
- FRMD5 (FERM domain containing 5)
- RPL37 (ribosomal protein L37)
- EPCAM (epithelial cell adhesion molecule)
- BTBD9 (BTB domain containing 9)
- ARHGEF28 (Rho guanine nucleotide exchange factor 28)
- VPS13B (vacuolar protein sorting 13 homolog B)
- KLF5 (KLF transcription factor 5)
- PAN3 (poly(A) specific ribonuclease subunit PAN3)
- XRN1 (5'-3' exoribonuclease 1)
- RPS19 (ribosomal protein S19)
- NCOA7 (nuclear receptor coactivator 7)
- RPS4X (ribosomal protein S4 X-linked)
- RPS29 (ribosomal protein S29)
- CAV1 (caveolin 1)
- LAMA4 (laminin subunit alpha 4)

Set: Omeprazole (sodium)_Panc 03.27
Omeprazole (sodium) perturbation in Panc 03.27 cell line (Tahoe Therapeutics)
